Organism: Homo sapiens
Source: Enrichr library LINCS L1000 Chem Pert Consensus Sigs
Set type: genes differentially expressed after treatment with a drug or compound
Resource: https://maayanlab.cloud/sigcom-lincs/#/Download

Up-regulated or higher (246):
ACAT2 ACKR1 ACKR3 ADAMTS1 ADD3 ADGRE5 AGT ALCAM ANXA3 AOC1 APOLD1 ARAP2 ARHGAP29 ARPC4 ARPP19 ATP9A AUTS2 BAALC BCR BEX3 BGN BIK BMP7 CA2 CACNA2D2
CADM1 CASP1 CASP2 CBS CDH6 CEMIP CLU COL6A2 COL6A3 COXFA4L2 CPE CRABP2 CRK CSRP2 CST1 CST2 CST4 CTNNB1 CXCL1 CXCL12 CXCL2 CXCL5 CXCL8 DEFB1 DHRS2
DLC1 DLD DNAJC12 E2F2 ECM1 EEF1A2 EIF2S3 EIF5A ELOVL2 ENPP2 EPHB2 ERAP2 ESR1 ETNPPL F2R F3 FAM107A FAM171A1 FASN FBXW12 FGG FSTL1 FUT8 G3BP1 GEM
GJA1 GLA GNAL GNG11 GPC3 GPER1 GPR37 GPR88 GRIA2 GSTM3 GUCY1A1 HAUS2 HEY1 HLA-DPB1 HLX HMGCS1 HNRNPH2 HNRNPL HSPA2 HSPA8 HSPB8 ID3 IDI1 IFI16 IFI6
IFIT1 IFITM1 IFITM2 IFITM3 IFRD2 IGF2BP3 IGFBP2 IKZF1 IL13RA2 IL7R IMPDH2 INHBA INPP4B INPP5A IRX5 ITGB1BP1 ITPKB KCNE4 KLF7 KLK10 KLK11 KLK6 KLK7 KLRK1 KRT19
LAMA3 LBH LEF1 LEFTY1 LGALS1 LHFPL6 LITAF LOXL2 LPAR1 LPIN1 LRIG1 LRRFIP1 LRRN3 LSM5 MACF1 MAP7 MATN2 MEIS1 MICALL1 MMD MME MMP10 MMP12 MMP3 MMP9
MRPS16 MSMO1 MTUS1 MXRA7 MYH9 MYLK NBN NEBL NOTCH3 NPY NR3C1 NRXN3 NUTF2 ODC1 OLFML2B PAMR1 PBK PCDH17 PCDH9 PDGFRB PF4 PFKL PGAM1 PGGHG PLK2
PLVAP PPA1 PPBP PRUNE2 PSD3 PTCH1 PTHLH QPCT R3HDM4 RAB32 RAMP3 RAPGEF5 RELB RGCC RGL2 RGS5 ROBO1 RUNX3 S100A11 SARAF SC5D SCD SCG2 SDC2 SDCBP
SELENOP SELENOW SEMA5A SERPINA1 SHOX2 SLC16A6 SLC7A11 SLC7A5 SNAP25 SORL1 SPARC SPARCL1 SPOCK2 SPON2 SPP1 SPRY1 SPRY2 SSBP2 STC1 STC2 STMN2 STT3A STUB1 SYBU TAC1
TARP TBL1X TCF7 TCIM TCL1A TDO2 TEX10 TGFBI TMEM204 TMPRSS4 TNC TNFRSF11B TPBG TPM4 TUBB2B UBL3 UGT2B28 VWF ZNF160 ZNF721 ZYX

Down-regulated or lower (244):
ABCA5 ABHD6 ACAA2 ADAMDEC1 ADCY7 ADH1B ADIPOQ AKAP9 AKR1C3 AKR7A2 AKR7A3 ALDH1A1 ALDH2 ALDH3A2 ALDH9A1 AMIGO2 ANG ARL4A ASXL2 AZGP1 BCAR3 BIN2 BLNK BPIFA1 C2CD2
CADPS2 CAPN2 CASP10 CCL8 CCR2 CD1D CD40 CD63 CDH2 CDK14 CENPU CES1 CHRDL1 CHST11 CKAP4 CLDN4 COBL COL11A1 COL4A3 COX7A1 CREB3L2 CSTA CTSC CTSH CXCL13
CXCL9 CYBRD1 CYP11A1 DACH1 DAPK1 DDHD2 DHRS1 DHRS11 DIRAS3 DMXL1 DNAJA3 DPM3 DPP4 DPYD DSE DSP DTL EAF2 ECHDC3 ELANE ELF5 EMX2 ENC1 ENTR1 EREG
FABP4 FBN1 FCGR2B FCGR2C FCGRT FECH FHOD3 FXYD3 FXYD5 GATM GCHFR GGCT GIMAP4 GINS1 GOLM1 GRB14 GSAP GSTA1 GULP1 HMGB2 HS3ST1 IDH1 IMPA2 INAVA IRF6
IRF8 ITGAE ITGAM JAK2 KCNN4 KCTD12 KCTD14 KDSR KLHL21 KRT15 KRT7 LPAR6 LTF LYN MAF MAMLD1 MAST4 MCM6 MCOLN3 MDFIC ME2 MEF2C MGST3 MORC3 MPP1
MRPS15 MRPS2 MS4A4A MT1E MT1F MT1G MT1H MT1M MTMR11 MTX2 MUC4 NACC2 NELL1 NFATC3 NUDT4 NUPR1 OGFOD3 OPN3 ORM1 PAK1 PAPSS2 PBX1 PCK1 PCLAF PCNA
PCOLCE2 PCSK5 PDK4 PHLDA2 PITX1 PLAAT3 PLEKHF2 PLP2 PLS1 PLSCR4 PPARG PPFIBP1 PPL PPP1R15A PRC1 PRKCB PRSS21 PSMB2 PTGIS PYROXD1 RAB11FIP2 RAB29 RAD51AP1 RALGPS1 RARRES1
RBM47 RERE RETSAT RMC1 RNASE6 RXRA S100A7 S100A8 S100P SAMHD1 SAMSN1 SAXO6 SCGB1D2 SCGB2A1 SCGB2A2 SCPEP1 SDC1 SDF2L1 SEC16A SELENBP1 SEPHS2 SERPINB5 SERPINE2 SERPINF1 SETBP1
SFN SIDT2 SIK1 SLC30A1 SLC6A8 SORBS2 SPINT2 SRGN SSPN STAM STAR STK38L STX3 SUCO SYNM TACSTD2 TBC1D9 TENT5C TFCP2 TLR4 TMEM131 TMEM230 TMT1A TNFAIP8 TOX3
TRAPPC3 TRAPPC8 TSPAN1 TXNL1 TYMS UNC50 UROD UVRAG VAMP8 VPS35 WASHC4 WDR7 WLS ZBTB20 ZCCHC2 ZFPM2 ZNF264 ZNF518A ZWINT

Gene list: Rvd-Hemopressin
